# ZNF48

Organism: Homo sapiens
Source: CM4AI KOLF21J CRISPRi Gene Perturbation Atlas, Harmonizome

Up-regulated genes (228):
LRRC25, QRFP, DNAJC22, CYP2D6, VCX, NPIPA3, BEND2, CYP21A2, SLC52A1, OXT, LPAR5, KRTAP9-2, MOG, PCDHGA3, PCDHB12, MS4A6E, SLCO1C1, CPO, DCAF4L1, CIMIP2C, HBA1, AQP7, KIAA1191, ZNF132, PTGER4,
GOLGA8N, ACER1, SCNN1B, DYTN, INTS11, TNFSF10, ESR1, TCF21, ADAMTS4, SLC40A1, PMCH, TIPE1, SPATA31G1, HUS1, CCNB3, CLDN14, ADGRG3, PPP4R3B, GALR3, GJD2, EGR2, MSX2, ESPNL, CFAP276, UGT2A1,
OR11A1, GPX5, CLEC18B, AP3B1, ALLC, AVP, PIK3R6, HTATIP2, RSPO3, KCNC2, KL, OSER1, CTRB2, XKR3, NANOS3, TGM1, PDE1B, LRRN4, IGF2, TMEM134, PAX2, SPACA3, KANK3, MAB21L4, SLU7,
SMYD1, HLA-DPA1, RNASE11, LTB4R2, TAGAP, ZNF621, SUSD4, CELA3B, FAM227A, KCNJ11, IRX1, SPACA5, HLA-DRB5, HSH2D, ZNF503, CYP26B1, PKDREJ, PCDHGA7, WFDC11, CD8A, SLC17A9, FKBP5, PSD2, GNLY, NOG,
IZUMO1, KDM5C, OR10A2, CIMIP2B, TNNC1, SPINK14, TMPRSS11F, COTL1, SIGLEC7, RSPH6A, LCT, FAM107B, MAP3K7CL, ZNF142, TXNRD3, IMPG1, GNG14, NLRP12, GARIN1A, CD244, SLC22A9, GPAT2, DEPP1, MEI4, SSTR5,
CCL24, RPEL1, H2BC3, PDHX, APOBEC4, CLDN22, TIPE2, KLHL6, MARCKS, H2BC4, IL2RA, SERAC1, IL6, MTA3, GSC, CLEC18A, LY6G6C, CD27, DHRS4L2, MPV17, C16orf78, DZIP1L, DHX38, C5orf46, NHLRC1,
ESR2, CHRNA6, ACVRL1, PLA2G1B, TUBB8, DLK2, EHF, OR52P1, LURAP1L, SIK1, AGBL4, AAAS, OR7D2, CIMIP2A, XCL1, PNLDC1, ANGPTL5, HAS1, PDK4, ST6GALNAC2, SLC37A2, AWAT1, MNX1, SIGLEC11, S100G,
CD34, CCN3, FLRT3, NMUR1, CEMP1, SAG, FPR1, SOX18, GPR85, RPL7A, PRR15L, CHTF8, RPP38, APOB, CALHM5, LSMEM1, CDC42SE1, LORICRIN, OR5P2, CAMK2A, PDSS1, PLET1, C9orf78, SPATA9, OR4D1,
GAD2, NLRP10, SPMIP11, SP6, C1orf141, INSRR, ABHD1, TTC4, GABRP, RPAP1, PABPC1L2B, MAP3K19, PCDHA2, GDF9, RGL1, OXCT2, NYAP2, GATD3, LRRIQ1, GMCL2, IDI2, ARSF, SYNE3, LCOR, ZNF648,
BMX, TULP2, MYLK2
